Organism: Homo sapiens
Source: Enrichr library RNAseq Automatic GEO Signatures Human
Set type: genes differentially expressed between conditions of a GEO RNA-seq study

Up-regulated or higher (250):
ABCG4, AC002310.11, AC108448.2, AC132008.1, ACRV1, ADM5, AIRIM, AKAP17A, ALDOB, ANKRD10, APOA1, ARID4B, ARL6IP6, ARL9, ARPC4-TTLL3, ASB7, ATXN2, ATXN2L, B3GNT4, BAZ2A, BCL2L10, BOD1, BRD2, BRICD5, BRME1,
C1orf52, C1R, C2orf66, CA5BP1, CAMSAP3, CAPN10, CAPN11, CASS4, CCDC85A, CDK5R1, CFAP144P1, CFL1P5, CHKA, CIMAP2, CLCN2, CLINT1, CNNM4, COL2A1, CPEB2, CPSF7, CRACR2B, CSRNP2, CTD-2666L21.1, CTD-3138B18.4, DCAF4L1,
DDN, DHX15, DLG4, DNM1P51, DRC11L, DUSP1, EGR1, EIF4A2, EIF4HP2, EME2, ENTPD2, FAM209A, FAM20A, FAM90A1, FEM1AP2, FGF18, FGFR1OP2, FNDC9, FOS, FOSB, FOXD4L1, FRMD4A, FSCN3, FTLP14, GIMAP8,
GLCCI1, GPANK1, GPBP1, HERC2P3, HES1, HMGB3P10, HMGXB3, HNRNPCP1, HNRNPCP7, HOXC6, HSF2, HSPA8, HSPA8P11, HUS1B, HVCN1, ID2, IER2, IFIT1P1, IFNA5, IGKV1OR1-1, IL17F, IL31, INTS15, INTS2, KANSL3,
KIF18B, KRT18P37, KRT18P4, LAPTM5, LBHD1, LDHAL6A, LEFTY1, LGR5, LIN52, LL22NC03-80A10.11, LSMEM1, LTA, MAGEB17, MARK2P9, MARK3, MATCAP2, MBD6, MBTD1, MED14, MLPH, MMP17, MTND3P22, MYO5BP2, NHLH1, NID2,
NLRP9, NPIPA1, NPIPA5, NPIPB3, NPIPB5, NPIPB6, NPIPB7, NPIPP1, OBSL1, OSM, PARD6B, PCMTD2, PGGHG, PHF12, PIM2, PIP5K1A, PIPSL, PKD1P6, PLA2G10, PLEKHH3, PLK2, PLK5, PNPLA2, PNRC1, PPP1R18,
PPP4R1, PRADC1P1, PRDM2, PRDX1P1, PRICKLE1, PRICKLE2, PRSS30P, RBM27, RC3H1, RGL2, RHPN1, RIC8B, RNASEK-C17orf49, RNF183, RP1-127B20.4, RP11-1021O19.2, RP11-1212A22.4, RP11-174O3.1, RP11-196G11.1, RP11-278C7.1, RP11-312J18.7, RP11-315D16.2, RP11-389C8.1, RP11-409C19.2, RP11-456P18.2,
RP11-472B18.1, RP11-544A12.5, RP11-54C4.2, RP11-603B24.2, RP11-680E19.2, RP11-697E2.6, RP11-758N13.3, RP3-336K20__B.2, RP3-422G23.4, RP4-583P15.15, RP4-669P10.19, RP5-891H21.5, RPL13AP2, RPL17-C18orf32, RPS15AP36, SAMD14, SAMTOR, SAXO2, SELENOO, SERPINA10, SERPINA2, SERPINC1, SETD5, SHC2, SHLD3,
SLC18A2, SLC19A2, SLC25A28, SLC25A34, SLC25A36, SLC5A2, SLC9A5, SLIT1, SMG1P1, SMG1P3, SMG1P4, SMN2, SMURF2, SNX16, SOST, SPDYA, SSUH2, TAL2, TBR1, TERF1P2, TGIF1, TGM4, TICAM1, TLE2, TMEM170A,
TMEM86B, TMUB2, TRPC1, TSC2, TUBD1, TYK2, TYW1B, UBE2FP1, UBE2Q2P6, UBTFL6, UCP3, USP43, USP50, UVRAG, VCPKMT, VWA5B2, WDR47, WNT2B, ZBTB11, ZDHHC7, ZFP36, ZFP36L1, ZNF26, ZNF513, ZSWIM8

Down-regulated or lower (250):
ZBTB37, RP11-411B6.6, SLC25A27, PDXK, RP11-486B10.4, ASB16, AUNIP, RP11-500M8.7, HLA-DPB1, OPRD1, MAVS, RIMKLBP2, ZXDA, STAG3L2, ZNF716, XKR7, ACVR2B, DMAP1, ZNF678, EIF3FP1, DNAJC14, ZNF587, KIAA0232, FAM156A, WFDC12,
PYROXD2, ZNF19, LRATD2, SEMA7A, DDX17, CCDC180, KRTCAP3, XXBAC-B562F10.11, TULP1, GZMA, ZNF321P, RP4-631H13.6, MAPK15, ZNF587B, ZNF99, RP11-454L9.2, RP11-435I10.3, KRT87P, HCG27, DYNLL2, RP11-619A10.1, SPATC1, PPP1R3E, RP11-173M1.5, CD163,
FARP1, AC024937.6, KCNC3, PFKFB2, ABC13-47488600E17.1, AC069257.6, MACC1, SRSF5, RNPC3, ENTPD4, BLK, FAR2P1, LAMA4, CCDC87, AC094019.4, UHMK1, TRIM56, SNX22, PARP8, TM4SF19, ACTG1P15, ZNF783, GLYATL1B, NEDD9, ZNF345,
XKR5, RP11-110I1.5, NUDT3, RP11-114F3.5, INCA1, STX1B, ARL17A, USP6NL, ZNF726, ZBED3, RP11-529F4.1, DMAC2L, MMP23A, SLCO2A1, CLUHP3, NRBP2, ZNF226, AMZ1, CRH, FUT7, CCER2, PDPR, TMEM198B, GATD1, ZNF44,
ANKRD20A11P, MNT, TTC14, ELK4, GLI4, SSPOP, GK5, L3HYPDH, TNS4, RP11-347C12.3, TNFAIP3, VN1R83P, CYB5R5, ULBP3, CDC50B, RP11-295K3.1, ATAT1, GP1BA, GIPR, ARR3, ZNF322P1, LRRC37A17P, MSS51, ZNF66, DIXDC1,
FITM2, RP11-390G14.1, L3MBTL1, ZNF224, NPTXR, ACCS, C6orf89, CALML6, TEX22, AC136352.3, SLC30A1, RPL32P3, SRPK3, C3orf52, SLC20A2, AR, ZNF780A, ZNF518B, BRD9, ZNF708, YJEFN3, HNRNPA1P59, ZC3HAV1L, STX16-NPEPL1, SNRPGP15,
TIMM8A, FJX1, RTL6, SLC34A3, LIF, HERC2P11, HIF1AN, ZNF738, SERPINF1, RP11-392E22.9, AC072052.7, ZNF469, AC093162.5, KCTD20, AGPAT3, PNISR, IVL, TRIM44, ZDHHC24, TRPS1, AC084219.2, ZKSCAN2, CNN2P4, ANKRD20A5P, CES2,
ZNF556, AEN, RGS17, ZNF572, RP13-1032I1.10, ANKRD23, FAM227A, STAG3L3, RPL7AP10, RP11-383G6.4, LYPD8, LTB4R2, LCN12, ZNF484, DNAH7, C8orf44, SOWAHB, RAB11FIP1P1, SEC31B, AL589743.1, AC008746.5, RP11-495P10.10, LENG8, RP11-32B5.1, FRG1BP,
GS1-124K5.12, AC009120.3, ARPIN, SLC25A5P1, SLC7A1, FMNL1, H6PD, RP11-691N7.6, ASB1, SGPL1, ASIC5, AGGF1P1, PPFIA4, SPRED2, BRI3BP, TP53INP2, RBM22P3, ZNF704, KICS2, EIF4A2P2, ZNF573, YWHAQP5, RP4-800G7.2, EIF2AK2, POLR1HASP,
PEX26, PROCA1, AC000078.5, CCDC39, RP11-777F6.3, RP11-30L15.4, INHA, CYREN, FRG1KP, CACNG8, FUT4, ZNF12, OBSCN-AS1, ZNF648, RP11-111M22.2, PHF10, CCDC200, MTHFD2L, PIGW, CATSPER2, PCDHGA12, AMIGO1, FBXL22, RNF224, SLC26A2

Gene set: Osmostress Architecture Mammalian Hic GSE111904 1
Study: GSE111904
